Organism: Homo sapiens
Source: Enrichr library LINCS L1000 Chem Pert Consensus Sigs
Set type: genes differentially expressed after treatment with a drug or compound
Resource: https://maayanlab.cloud/sigcom-lincs/#/Download

Up-regulated or higher (246):
ABHD6, ACAT2, ACOT9, ADIRF, ADO, AK4, ALCAM, AMIGO2, ANOS1, ANXA1, ANXA2, ANXA4, ANXA6, APOD, AREG, ARMCX1, ASB9, ATP9A, BHLHE41, CAMK2N1, CARMIL1, CBX3, CCNB1, CCNG2, CD9,
CDC25B, CDKN1B, CEACAM5, CHST2, CLDN3, CLIC1, CLIC3, COL6A1, COLEC12, COMP, CRIP1, CSPG5, CSRP1, CSTB, CTNNB1, CTSK, CUTA, CXCL14, CXCL2, CYP1B1, CYP51A1, DBI, DHCR7, DMAC2L, DPYSL2,
DUSP4, DUSP5, E2F2, EAPP, EBP, EIF1AY, EIF5A, ELOVL6, EMP2, ENO1, ENPP1, ERLIN2, FABP7, FADS1, FDFT1, FDPS, FXYD3, G0S2, GEM, GNAS, GPR137B, GPRC5A, GPX2, GREM1, GSPT2,
GSTK1, GSTM3, GSTT1, HEXB, HEY1, HIGD1A, HK2, HMGA1, HMGCR, HMGCS1, HNMT, HOMER1, HSD17B7, HSPA2, ID4, IDI1, IFI30, IFI35, IFI6, IFIT1, IFIT3, IFITM1, IFITM3, IFNGR2, IL1R1,
IMPDH2, INHBA, INHBB, INPP4B, INSIG1, ISG20, JCHAIN, KCNK1, KRT19, KRT23, LAMB3, LAMC2, LDHA, LGALS1, LGALS3, LIPA, LIPG, LPL, LSS, LYPLA1, LYZ, MAGED1, MAPK13, MARCKSL1, MCAM,
MCUB, MIA, MME, MMP12, MMP3, MMP7, MNAT1, MSMO1, MT1F, MT1H, MT1HL1, MT1X, MT2A, MTERF3, MXRA7, NEBL, NFIB, NME4, NMI, NPAS2, NPY1R, NRN1, NSDHL, OLFM4, OSBPL10,
OXTR, P4HA1, PAK1IP1, PAPSS2, PCNA, PDLIM3, PDLIM4, PDLIM5, PFKL, PGAM1, PHLDA1, PHYH, PIP, PIP5K1B, PJA1, PKP1, PLGRKT, POLE2, PON2, PPARG, PPBP, PQBP1, PRPF4, PRR7, PSMA6,
PSMB8, PSMB9, PTP4A2, PTX3, QPRT, RAB29, RAB9A, RAP2A, RBM3, RHOC, RIN2, RLN2, ROBO1, RPA3, S100A4, S100P, SC5D, SCML1, SCUBE2, SDC4, SDCBP, SEMA5A, SERPINB5, SERPINE2, SH3BGRL3,
SIGLEC15, SLC12A2, SLC2A10, SLC38A6, SLC44A4, SLC6A14, SLCO4A1, SMAD3, SNRPD3, SOX9, SPHK1, SPRY2, SPRY4, SQLE, SQOR, SQSTM1, SSPN, STEAP1, SUPV3L1, SUV39H1, TAGLN2, TAP1, TBX3, TCEAL1, TCEAL4,
TFPI, TGFBR3, TGIF1, TIMM17B, TIMP1, TIMP4, TM4SF1, TMEM106B, TMEM158, TMEM50B, TRIM29, TSPAN8, TUBA1A, TXN, TXNDC9, UAP1, USP7, WASHC3, XYLT1, ZCCHC24, ZNF217

Down-regulated or lower (242):
MLXIP CCL2 CCNB1IP1 ASNS MYO1B CLSTN1 LMO4 OS9 ALDH2 DCHS1 MYRF HHEX COLEC11 ADRB2 ADI1 PPP4R3A BBOX1 FRY VSIG4 CRYBG3 OGA CD34 CD3D CD2 F13A1
ARID4B TACSTD2 CX3CR1 GPATCH8 CD164 ADM ECHDC1 GABRE APLP2 TLE4 ME2 MED1 MS4A6A ATP6V1D TLK2 FOS FZD6 SERPINB4 COL5A1 HSPG2 HMG20B MUC4 RPL10 S100A8 ITGA6
FASTKD5 ARHGAP45 RGS10 CYP2A6 GNA15 NCAM1 HIPK3 PER1 CDKN1A HCLS1 STMN2 E2F8 ADA2 AP2S1 DNAJB2 CPD LCP1 NEFM KIDINS220 CD14 NPR3 NDUFA10 C3 IARS2 CALM3
CA12 BMP4 DEFB1 SYNE1 FABP5 VNN1 TUBB6 ADAM28 P3H2 CSTA GLB1L2 RBP1 SND1 MYCN EHBP1 SLC1A3 SEMA4D DAPK1 GOLM1 LUC7L3 P2RY13 MEF2C RCBTB2 PROM1 NNMT
SLC7A11 KLK8 PRKCH IL32 ALDH3A1 SLC3A1 PTP4A1 DYNC1H1 HACD2 TLR4 SAE1 RGCC RNF125 NDST1 FOXO1 HSPB8 SLC18A2 MS4A3 WT1 ATF3 RCAN2 STAT1 GALNT12 CLEC2B PEG3
HMOX1 P4HB MYBL2 NAXD IQGAP2 SLC3A2 LCP2 SLC7A6 LAIR1 EML4 S100A9 PRKCQ RRS1 HOXB6 PMM1 ADCY7 SCG2 ITPR1 LGALS2 PILRB KCNK3 GRB14 MAOB LRPPRC CA2
FGF9 ITK HPSE HOXB7 GADD45A PLAGL1 CD4 C7 RAB38 EMX2 DOCK2 CHP1 AIM2 GABBR1 ZDHHC11 SERPINB3 GIMAP4 UPF3B FYB1 CCNL1 GAS7 PMM2 ELANE TLR7 HSPA4L
SEC63 ZCCHC8 PLOD1 TUG1 SLC1A5 S100A7 TSPAN7 GNAI1 CPSF4 DDIT4 CSF1R PREPL SELL COL4A6 SCNN1A GNA13 CES3 SNAP25 GASK1B ARID1A AGPS ALDH1A1 COL15A1 FOSB PIEZO1
IGFBP2 NPY RASA4 PRKAR2B PSAT1 EPHX1 CRABP2 PRG2 ACSL1 FOLR1 COL4A5 CIT PI4KA UBR4 PDZK1IP1 NDFIP1 ABCC5 TGFBR2 MAL CTSH EXOC5 AHCYL1 CITED2 PLXNA2 SNRNP200
SERPINB2 ACO2 IKZF1 ACAD8 NHERF1 PRPF8 MTUS1 FLI1 ASRGL1 SPP1 IFRD1 ALOX5AP GAB2 ABLIM1 TNIK CKB P2RY14

Gene set: Itraconazole
